Organism: Homo sapiens
Source: Harmonizome dataset LINCS L1000 CMAP Signatures of Differentially Expressed Genes for Small Molecules
Set type: small molecule perturbation
Association: gene-small molecule associations by differential expression of gene following small molecule perturbation
Measurement: gene expression by L1000 assay

Increased expression (87):
SLC2A3, CDC42EP3, BAG3, CDKN1A, MAFF, EDNRA, PCSK5, AEBP1, ZFP36, PRELP, CASP1, JUND, HSPA6, ELF3, PMEPA1, RBM47, ADM, HMGCS1, FOSB, BGN, MGP, RBMS1, NR4A1, NFKBIA, DDIT4,
RGS2, EIF1, INSIG1, SCYL3, CD14, KCTD12, PLOD2, CEBPD, SFTPB, DNAJA1, CHAC1, HES1, NAMPT, BAMBI, ZFP36L1, G0S2, MAFB, DUSP1, BTG1, HSPH1, YWHAE, PPP1R15A, JMJD6, TSPYL5, SOX4,
S100A8, HSPA1A, IER5, CCL8, 1060P11.3, GADD45B, LDLR, KLF6, XBP1, JUNB, SFRP4, CCL2, DUSP6, SULF1, NUPR1, DEPP1, HSPB1, PFKFB3, HSPA5, DNAJB1, H2BC5, ICAM1, JUN, ATF3, RYBP,
H2BC8, G6PD, TNFAIP3, DDIT3, FOS, HSP90AA1, IGFBP5, SFTPA2, RCBTB2, RHOB, FCGR1BP, GLUL

Decreased expression (32):
ADA, BCL11A, CBR3, CCNE2, CCR7, CDC25A, CIRBP, FUBP1, GATA3, GGA2, GJA1, HHEX, HNRNPL, ITGA6, LYPD3, MAT2A, MYC, NDRG2, NFATC2IP, NTS, OLFM1, PNISR, PTCH1, RRM2, SERPINB9,
SESN1, SLC23A2, SLC6A8, TARDBP, TCFL5, TRIB1, TUBB6

Gene list: BRD-K28296557_Akt inhibitor IV_VCAP_6.0_h_10.0_um
